# CCL23

Organism: Homo sapiens
Source: Harmonizome dataset LINCS L1000 CMAP CRISPR Knockout Consensus Signatures
Set type: gene perturbation
Association: gene-gene associations by differential expression of gene A following perturbation of gene B
Measurement: gene expression by L1000 assay

chemokine (C-C motif) ligand 23. This gene is one of several chemokine genes clustered on the q-arm of chromosome 17. Chemokines form a superfamily of secreted proteins involved in immunoregulatory and inflammatory processes. The superfamily is divided into four subfamilies based on the arrangement of the N-terminal cysteine residues of the mature peptide. This chemokine, a member of the CC subfamily, displays chemotactic activity on resting T lymphocytes and monocytes, lower activity on neutrophils and no activity on activated T lymphocytes. The protein is also a strong suppressor of colony formation by a multipotential hematopoietic progenitor cell line. In addition, the product of this gene is a potent agonist of the chemokine (C-C motif) receptor 1. Alternative splicing results in multiple transcript variants that encode different isoforms. [provided by RefSeq, Jul 2013] (NCBI Entrez Gene Database, 6368)

Increased expression (250):
SPRED2, RPS4Y1, CXCL12, XPO7, CDC20, METRN, RPA3, TFDP1, DPYD, SUMO3, EIF1AY, PLAT, COPS7A, ALDOC, SELENOP, FGFR3, POLE2, NTS, KRT14, CCNA2, DLGAP5, RNPS1, CCK, CSTA, NR2F1,
DHFR, HADHA, C7, PI3, NDN, ITGAE, NPTX2, ADD3, S100A7, KRT6A, LMNB1, ID4, PCSK1N, LSM2, AMD1, SUB1, THY1, KIF20A, ANXA6, PRKD3, DIRAS3, SELENOW, FABP5, MACROH2A2, ANP32E,
SPARC, KRT5, RNASEH2A, IFRD2, DCXR, ID1, PXMP2, CCNF, PJA2, BEX1, FABP7, NPM3, IMPDH2, PDGFRA, AQP3, ALDH1A2, SFN, ENC1, FCGBP, DNASE1L3, TMEM50B, SKP1, COG7, LDB2, LIG1,
MIS18A, IL2RG, LY6H, LAGE3, AKR1A1, TCF21, BIRC5, GET1, SPC25, SIVA1, TLR4, NME4, COL6A1, SRGN, IMPA2, NUDT21, TAF15, SLC2A4RG, TMEM38B, PCGF2, ATP5F1D, HMGN1, COL3A1, CDCA3, KIF11,
PRDX2, TRIP13, ASF1B, ATF1, CDC42, LTA4H, PAK1, ARHGEF9, PIP4K2B, U2AF1, ARL3, FXYD2, ESD, FAIM, PTPRZ1, CLEC11A, ERLIN2, UAP1, NPY, UBE2N, MRPL39, AGPAT1, PIMREG, KDM5D, CA12,
SPINT2, TRMT5, MAL, CHEK2, SCNN1A, HAS2, RNF167, NMU, CDKN1B, ANPEP, EIF4E, FBXO5, DENND2B, RCN2, MOCS2, TRIB2, ATP1A1, DZIP1, RBBP4, FLOT2, PSMD10, RBBP8, WDR82, OIP5, DCPS,
ICMT, SNRPA, WDTC1, APEH, ACAT2, ENO2, GLB1, RGS4, PKM, UBE2C, SLAMF7, XPNPEP1, SV2A, ERF, ISOC2, C1QBP, TPI1, SNRNP25, PRPF19, B3GNT1, SUCLG2, KRT10, VANGL1, SPRR1B, SLC37A4,
KIFC1, DHRS2, NCAPD3, HGSNAT, NQO2, LAPTM4B, PER2, HTRA1, ANGPT1, NREP, CPNE3, PITPNC1, C1orf54, IPO5, AURKB, WT1, EPRS1, ACVR1B, H1-10, DET1, ARID4A, UNC119B, SDHAF3, SRSF3, APLP1,
TPM4, IMPACT, CDKN3, NUCKS1, RBMX, CXCL9, APOO, NDRG3, PGAM1, HLA-DQB2, KIF4A, LARS1, TAF9B, CORO1A, ARHGAP32, TMEM14B, PRMT1, FCER1A, ETFB, HMMR, RLIG1, UQCRC1, C9orf40, HNRNPD, GPSM2,
ID3, LBR, PRKAR2B, ANP32A, HNRNPA0, THYN1, DCTPP1, DCTD, TIPRL, BACE2, COL6A2, NR2F2, GAS1, FTO, NELL2, CBFB, GSTA4, BCHE, IDH2, NUDT1, P3H4, PRR7, SPCS1, LSM4, TGFBR2

Decreased expression (248):
HSPA1A XIC TCIM CD55 ATF3 HSPA6 CLU NFATC3 GREM1 BMP4 CCN2 SPOCK1 MAP7 H2BC5 HSPB8 SLC38A1 H1-2 IRS2 SCGB2A2 FILIP1L ACKR3 GPRC5A FIS1 ISG15 TNFSF10
DOCK9 ZKSCAN1 TENT5A ACSL1 MTUS1 ADM CDKN1A GALNT7 H2AC8 SIK1 AZGP1 INPP4B H2AC6 MX1 SCD5 H2BC12 LEF1 IGF2BP3 SLC2A6 DYNLL1 SQSTM1 SOX9 SCGB1D2 ALDH1A1 C1orf56
RGCC PPP1R15A ABHD4 IFI27 BHLHE41 KLF4 ATP6V1D HSPB1 F5 TTN PLAAT3 RNF128 IFI6 CCNG2 BTG1 DRAM1 SLC31A2 PLIN2 SAMD4A DNAJB2 MYO1B MYO6 EFNA1 MYBPC1 NNMT
HTATIP2 RRAGC H2BC9 HMOX1 KANK1 LYST GEM PXDC1 GLA YBX3 APOLD1 NOTCH2NLA AKAP12 MAN2A1 MVP PCSK6 MICAL2 SORBS2 RELB TIPARP AKAP9 BAZ2B CSRP2 EPB41L4B MAP1LC3B
FNDC3B TPD52L1 SWAP70 HIP1R P4HA2 ARL4A OPHN1 PLA1A SLC16A6 GABRP SLC12A2 IGF2R ENTREP1 KLHL24 PAN2 IER5 BLNK GNG11 SLC35D1 BIK ANXA3 IL6 SLC30A1 PILRB USP18
PLA2G4C PARP12 CYP4B1 CD163 ARAP2 RRAGA GADD45A FN1 CTSA EPB41L3 NIBAN1 MYC PLCB4 TNFRSF21 ARHGAP29 ENAH PAX5 VAMP8 ASS1 IFI44L AMDHD2 WSB1 PSMD4 OXTR PPFIBP2
MITF KIF5B FXR1 DUSP10 ACTA1 ECM1 OPN3 MBNL2 SYNM NFE2L3 TSC22D1 TUT7 PSEN1 RND3 VWF OGFRL1 ATP6V1C1 CPB1 GBA1LP RIN2 CHAC1 TPD52 TUFT1 TGFBI ZBTB20
MYO10 C3 HBP1 ABLIM1 TSC22D2 CDK5RAP3 CERS4 APOD MGLL STX3 KLHL41 FAM50A LTF ZMAT3 PSAP GOLM1 HHEX IFRD1 PPFIA1 RRAGD ATP6V1G1 TTR ITSN2 GOLGA8A H2BC21
KRT18 CFB WDR45 ANO1 SSX1 STX4 CXCL2 SMPDL3A CXCL13 VGLL4 IFIH1 SLC19A2 ARMCX3 MYL2 ISG20 SLCO4A1 DIO2 TMEM176B AQP9 SLC25A4 HK2 ACTC1 ABCC1 TGM2 SGK1
RC3H2 SHC1 GOLGB1 ASXL2 TXLNA GULP1 OAS3 HOMER3 CDC34 DST RHOB PHIP NEAT1 TJP2 CYP1A1 ADRB2 MXI1 IRF9 CEACAM6 PDLIM5 LRP4 STC2 FADS3

Link: https://ncbi.nlm.nih.gov/gene/6368
